Gene set: Genes Down-Regulated In Expression In Mesencephalon Of 24 Mon Ataxin-2 KO Spinocerebellar Ataxia 2 Mice GSE55177
Species: Mus musculus
Database: Enrichr library HDSigDB Mouse 2021
Study: GSE55177
Set type: gene signatures collected for Huntington's disease research
Resource: https://www.hdinhd.org/

Genes (39):
Etnppl Camk2n1 Cit Syt4 Scrt1 Tbc1d4 Fam107a Prxl2c Aldh2 Galnt9 Plxdc1 Kif5b Peli2 Atxn2 Sugct Stac2 Adarb1 Hapln4 Armh4 Camkk2 Kcna1 Lgi3 Nat8l Rpap2 Rgs7bp
Ppp1r3e Sema7a Rab37 Syt2 Scn4b Kcnc3 Rom1 Amhr2 Kcng4 Sptssb Apod Mansc1 Sptlc1 Sh2b3
